Gene set: CPC010 A549 6H-trichostatin a-10.0
Species: Homo sapiens
Database: Enrichr library LINCS L1000 Chem Pert
Set type: genes differentially expressed after treatment with a drug or compound
Resource: https://clue.io/

Up-regulated or higher (142):
- RARB (retinoic acid receptor beta)
- ALDH7A1 (aldehyde dehydrogenase 7 family member A1)
- JUND (JunD proto-oncogene, AP-1 transcription factor subunit)
- BUB1 (BUB1 mitotic checkpoint serine/threonine kinase)
- MCOLN1 (mucolipin TRP cation channel 1)
- TAF9B (TATA-box binding protein associated factor 9b)
- APOE (apolipoprotein E)
- FAH (fumarylacetoacetate hydrolase)
- HSP90AA1 (heat shock protein 90 alpha family class A member 1)
- IFT81 (intraflagellar transport 81)
- ELK1 (ETS transcription factor ELK1)
- CLASP2 (cytoplasmic linker associated protein 2)
- KIF18B (kinesin family member 18B)
- DCUN1D4 (defective in cullin neddylation 1 domain containing 4)
- AKR1C2 (aldo-keto reductase family 1 member C2)
- NTRK2 (neurotrophic receptor tyrosine kinase 2)
- H2AX (H2A.X variant histone)
- RRAGA (Ras related GTP binding A)
- COPS8 (COP9 signalosome subunit 8)
- ELP4 (elongator acetyltransferase complex subunit 4)
- GMFB (glia maturation factor beta)
- CLCN4 (Cl-/H+ antiporter 4)
- COLGALT2 (collagen beta(1-O)galactosyltransferase 2)
- ALAS1 (5'-aminolevulinate synthase 1)
- TEDC2 (tubulin epsilon and delta complex 2)
- BAX (BCL2 associated X, apoptosis regulator)
- GADD45A (growth arrest and DNA damage inducible alpha)
- CRH (corticotropin releasing hormone)
- ATXN2L (ataxin 2 like)
- C2orf72 (chromosome 2 open reading frame 72)
- CA12 (carbonic anhydrase 12)
- CACNA1D (calcium voltage-gated channel subunit alpha1 D)
- GHR (growth hormone receptor)
- HOMER3 (homer scaffold protein 3)
- CREG1 (cellular repressor of E1A stimulated genes 1)
- DR1 (down-regulator of transcription 1)
- OGFOD1 (2-oxoglutarate and iron dependent oxygenase domain containing 1)
- ITSN1 (intersectin 1)
- DKFZP434A062 (uncharacterized LOC26102)
- DGCR8 (DGCR8 microprocessor complex subunit)
- NIBAN1 (niban apoptosis regulator 1)
- ANKRA2 (ankyrin repeat family A member 2)
- DDX42 (DEAD-box helicase 42)
- ARHGAP11A (Rho GTPase activating protein 11A)
- BMP3 (bone morphogenetic protein 3)
- DHRS12 (dehydrogenase/reductase 12)
- MPIG6B (megakaryocyte and platelet inhibitory receptor G6b)
- ITIH4 (inter-alpha-trypsin inhibitor heavy chain 4)
- FAM182B (family with sequence similarity 182 member B)
- CYP11A1 (cytochrome P450 family 11 subfamily A member 1)
- PMEPA1 (prostate transmembrane protein, androgen induced 1)
- ERBB3 (erb-b2 receptor tyrosine kinase 3)
- FBXO24 (F-box protein 24)
- ST3GAL6 (ST3 beta-galactoside alpha-2,3-sialyltransferase 6)
- ITGB4 (integrin subunit beta 4)
- ARG2 (arginase 2)
- CALCRL (calcitonin receptor like receptor)
- COL1A1 (collagen type I alpha 1 chain)
- CDS2 (CDP-diacylglycerol synthase 2)
- FOSL2 (FOS like 2, AP-1 transcription factor subunit)
- PAGR1 (PAXIP1 associated glutamate rich protein 1)
- DNMT3L (DNA methyltransferase 3 like)
- PSG3 (pregnancy specific beta-1-glycoprotein 3)
- ZSCAN32 (zinc finger and SCAN domain containing 32)
- THRA (thyroid hormone receptor alpha)
- ACOX3 (acyl-CoA oxidase 3, pristanoyl)
- AURKA (aurora kinase A)
- IGHM (immunoglobulin heavy constant mu)
- APAF1 (apoptotic peptidase activating factor 1)
- APBB2 (amyloid beta precursor protein binding family B member 2)
- FRS2 (fibroblast growth factor receptor substrate 2)
- LRPAP1 (LDL receptor related protein associated protein 1)
- DNAH3 (dynein axonemal heavy chain 3)
- BMP15 (bone morphogenetic protein 15)
- SYNRG (synergin gamma)
- CYP2E1 (cytochrome P450 family 2 subfamily E member 1)
- PMPCA (peptidase, mitochondrial processing subunit alpha)
- MBD3 (methyl-CpG binding domain protein 3)
- ALDOB (aldolase, fructose-bisphosphate B)
- VCAM1 (vascular cell adhesion molecule 1)
- ITPR2 (inositol 1,4,5-trisphosphate receptor type 2)
- P4HTM (prolyl 4-hydroxylase, transmembrane)
- CCNA2 (cyclin A2)
- CCNA1 (cyclin A1)
- DAPK1 (death associated protein kinase 1)
- RASA1 (RAS p21 protein activator 1)
- HLA-F-AS1 (HLA-F antisense RNA 1)
- HADHA (hydroxyacyl-CoA dehydrogenase trifunctional multienzyme complex subunit alpha)
- KIAA0319L (KIAA0319 like)
- CCR1 (C-C motif chemokine receptor 1)
- AQP4 (aquaporin 4)
- CDKN2A (cyclin dependent kinase inhibitor 2A)
- CS (citrate synthase)
- FBN1 (fibrillin 1)
- ITGB3 (integrin subunit beta 3)
- FAM117A (family with sequence similarity 117 member A)
- MELK (maternal embryonic leucine zipper kinase)
- PRKCQ (protein kinase C theta)
- QTGAL (queuosine-tRNA galactosyltransferase)
- NRF1 (nuclear respiratory factor 1)
- IMP4 (IMP U3 small nucleolar ribonucleoprotein 4)
- CCKBR (cholecystokinin B receptor)
- NPY (neuropeptide Y)
- GBE1 (1,4-alpha-glucan branching enzyme 1)
- ANGEL2 (angel homolog 2)
- RETREG2 (reticulophagy regulator family member 2)
- EIF2D (eukaryotic translation initiation factor 2D)
- ARHGAP28 (Rho GTPase activating protein 28)
- IDS (iduronate 2-sulfatase)
- A2M (alpha-2-macroglobulin)
- PNLIPRP2 (pancreatic lipase related protein 2 (gene/pseudogene))
- IGFBP1 (insulin like growth factor binding protein 1)
- BNIP3 (BCL2 interacting protein 3)
- NUDCD3 (NudC domain containing 3)
- COL18A1 (collagen type XVIII alpha 1 chain)
- DBH (dopamine beta-hydroxylase)
- COPZ2 (coat protein complex I subunit zeta 2)
- CSF2 (colony stimulating factor 2)
- DST (dystonin)
- AGBL5 (AGBL carboxypeptidase 5)
- COPS7B (COP9 signalosome subunit 7B)
- A4GALT (alpha 1,4-galactosyltransferase (P1PK blood group))
- ABRAXAS2 (abraxas 2, BRISC complex subunit)
- F7 (coagulation factor VII)
- VWA7 (von Willebrand factor A domain containing 7)
- AHCYL2 (adenosylhomocysteinase like 2)
- DSN1 (DSN1 component of MIS12 kinetochore complex)
- NOLC1 (nucleolar and coiled-body phosphoprotein 1)
- BIRC2 (baculoviral IAP repeat containing 2)
- CYP51A1 (cytochrome P450 family 51 subfamily A member 1)
- NR0B1 (nuclear receptor subfamily 0 group B member 1)
- APBA1 (amyloid beta precursor protein binding family A member 1)
- NUSAP1 (nucleolar and spindle associated protein 1)
- ATP6V0A2 (ATPase H+ transporting V0 subunit a2)
- ETAA1 (ETAA1 activator of ATR kinase)
- RADX (RPA1 related single stranded DNA binding protein, X-linked)
- NR2F6 (nuclear receptor subfamily 2 group F member 6)
- MAP3K4 (mitogen-activated protein kinase kinase kinase 4)
- CACNA1F (calcium voltage-gated channel subunit alpha1 F)
- NFIB (nuclear factor I B)
- ATP2B2 (ATPase plasma membrane Ca2+ transporting 2)
- BHMT2 (betaine--homocysteine S-methyltransferase 2)

Down-regulated or lower (124):
- AASDHPPT (aminoadipate-semialdehyde dehydrogenase-phosphopantetheinyl transferase)
- ACO1 (aconitase 1)
- ACTN4 (actinin alpha 4)
- ACTR2 (actin related protein 2)
- ADAM11 (ADAM metallopeptidase domain 11)
- ADAM28 (ADAM metallopeptidase domain 28)
- ADD3 (adducin 3)
- AGER (advanced glycosylation end-product specific receptor)
- AIMP2 (aminoacyl tRNA synthetase complex interacting multifunctional protein 2)
- AKT3 (AKT serine/threonine kinase 3)
- ALDOB (aldolase, fructose-bisphosphate B)
- ALX3 (ALX homeobox 3)
- ANXA2P1 (annexin A2 pseudogene 1)
- AOX1 (aldehyde oxidase 1)
- ARAP2 (ArfGAP with RhoGAP domain, ankyrin repeat and PH domain 2)
- ARHGAP25 (Rho GTPase activating protein 25)
- ARID5B (AT-rich interaction domain 5B)
- ARL2BP (ARF like GTPase 2 binding protein)
- ARL3 (ARF like GTPase 3)
- ASB9 (ankyrin repeat and SOCS box containing 9)
- ASGR1 (asialoglycoprotein receptor 1)
- ASMT (acetylserotonin O-methyltransferase)
- ATP2A3 (ATPase sarcoplasmic/endoplasmic reticulum Ca2+ transporting 3)
- ATP6V1C1 (ATPase H+ transporting V1 subunit C1)
- ATRAID (all-trans retinoic acid induced differentiation factor)
- B3GALT1 (beta-1,3-galactosyltransferase 1)
- BAD (BCL2 associated agonist of cell death)
- BAHCC1 (BAH domain and coiled-coil containing 1)
- BHLHE40 (basic helix-loop-helix family member e40)
- BMP4 (bone morphogenetic protein 4)
- BMP6 (bone morphogenetic protein 6)
- BNC2 (basonuclin zinc finger protein 2)
- BTG3 (BTG anti-proliferation factor 3)
- C11ORF48
- CACNA1G (calcium voltage-gated channel subunit alpha1 G)
- CACNA1I (calcium voltage-gated channel subunit alpha1 I)
- CALY (calcyon neuron specific vesicular protein)
- CAPN1 (calpain 1)
- CASKIN2 (CASK interacting protein 2)
- CCDC81 (coiled-coil domain containing 81)
- CD207 (CD207 molecule)
- CDHR1 (cadherin related family member 1)
- CDK5RAP3 (CDK5 regulatory subunit associated protein 3)
- CDKN1C (cyclin dependent kinase inhibitor 1C)
- CELSR1 (cadherin EGF LAG seven-pass G-type receptor 1)
- CEP76 (centrosomal protein 76)
- CETN2 (centrin 2)
- CHD3 (chromodomain helicase DNA binding protein 3)
- CIRBP (cold inducible RNA binding protein)
- CLDN7 (claudin 7)
- CLN3 (CLN3 lysosomal/endosomal transmembrane protein, battenin)
- CLN5 (CLN5 lysosomal BMP synthase)
- COA1 (cytochrome c oxidase assembly factor 1)
- CREB1 (cAMP responsive element binding protein 1)
- CRHR2 (corticotropin releasing hormone receptor 2)
- CSPG5 (chondroitin sulfate proteoglycan 5)
- CTNND1 (catenin delta 1)
- DDX3X (DEAD-box helicase 3 X-linked)
- DDX46 (DEAD-box helicase 46)
- DMAC2L (distal membrane arm assembly component 2 like)
- DNAH17 (dynein axonemal heavy chain 17)
- DNAJC4 (DnaJ heat shock protein family (Hsp40) member C4)
- DSP (desmoplakin)
- EIF1AX (eukaryotic translation initiation factor 1A X-linked)
- EIF4A1 (eukaryotic translation initiation factor 4A1)
- ELK4 (ETS transcription factor ELK4)
- ELL (elongation factor for RNA polymerase II)
- ERAP1 (endoplasmic reticulum aminopeptidase 1)
- ERGIC3 (ERGIC and golgi 3)
- ERLIN1 (ER lipid raft associated 1)
- FAIM (Fas apoptotic inhibitory molecule)
- FAM149B1 (family with sequence similarity 149 member B1)
- FAM32A (family with sequence similarity 32 member A)
- FBXO11 (F-box protein 11)
- FDFT1 (farnesyl-diphosphate farnesyltransferase 1)
- FGFR2 (fibroblast growth factor receptor 2)
- FHL2 (four and a half LIM domains 2)
- FOXD2 (forkhead box D2)
- GABRB1 (gamma-aminobutyric acid type A receptor subunit beta1)
- GABRR2 (gamma-aminobutyric acid type A receptor subunit rho2)
- GAPDH (glyceraldehyde-3-phosphate dehydrogenase)
- GAS2 (growth arrest specific 2)
- GAS8-AS1 (GAS8 antisense RNA 1)
- GHITM (growth hormone inducible transmembrane protein)
- H3C8 (H3 clustered histone 8)
- HFE (homeostatic iron regulator)
- HLA-DMA (major histocompatibility complex, class II, DM alpha)
- JMJD6 (jumonji domain containing 6, arginine demethylase and lysine hydroxylase)
- KCND3 (potassium voltage-gated channel subfamily D member 3)
- KCTD5 (potassium channel tetramerization domain containing 5)
- KIF2C (kinesin family member 2C)
- LINC00574 (long independently transcribed non-coding RNA 574)
- LOC100170939
- LPGAT1 (lysophosphatidylglycerol acyltransferase 1)
- LYRM1 (LYR motif containing 1)
- METTL4 (methyltransferase 4, N6-adenosine)
- MPP3 (MAGUK p55 scaffold protein 3)
- MYO1F (myosin IF)
- NIPSNAP1 (nipsnap homolog 1)
- NMT1 (N-myristoyltransferase 1)
- NOC2L (NOC2 like nucleolar associated transcriptional repressor)
- NRAS (NRAS proto-oncogene, GTPase)
- NUSAP1 (nucleolar and spindle associated protein 1)
- PAN2 (poly(A) specific ribonuclease subunit PAN2)
- PCM1 (pericentriolar material 1)
- PGRMC1 (progesterone receptor membrane component 1)
- PHKB (phosphorylase kinase regulatory subunit beta)
- PRKAR1B (protein kinase cAMP-dependent type I regulatory subunit beta)
- PRR15L (proline rich 15 like)
- PUS7L (pseudouridine synthase 7 like)
- RAC2 (Rac family small GTPase 2)
- RFX5 (regulatory factor X5)
- RPAP1 (RNA polymerase II associated protein 1)
- SH3BP5 (SH3 domain binding protein 5)
- STAMBP (STAM binding protein)
- TAF6 (TATA-box binding protein associated factor 6)
- TARBP1 (tRNA guanosine 2 -O-methyltransferase TARBP1)
- TMCO1 (transmembrane and coiled-coil domains 1)
- TMEM258 (transmembrane protein 258)
- TMPRSS3 (transmembrane serine protease 3)
- TP53BP1 (tumor protein p53 binding protein 1)
- TSKU (tsukushi, small leucine rich proteoglycan)
- USP14 (ubiquitin specific peptidase 14)
- XBP1 (X-box binding protein 1)
